Gene set: (R)-Verapamil (hydrochloride)_SW480
Species: Homo sapiens
Database: Harmonizome dataset Tahoe Therapeutics Tahoe 100M Perturbation Atlas
Description: (R)-Verapamil (hydrochloride) perturbation in SW480 cell line (Tahoe Therapeutics)
Set type: drug perturbation
Association: gene-drug perturbation associations by differential expression of gene following drug perturbation
Measurement: gene expression by RNA-seq

Increased expression (100):
- NFAT5 (nuclear factor of activated T cells 5)
- NKD1 (NKD inhibitor of Wnt signaling pathway 1)
- ITPR2 (inositol 1,4,5-trisphosphate receptor type 2)
- RPS4X (ribosomal protein S4 X-linked)
- PTPN14 (protein tyrosine phosphatase non-receptor type 14)
- SYT1 (synaptotagmin 1)
- BCL2L1 (BCL2 like 1)
- DCBLD2 (discoidin, CUB and LCCL domain containing 2)
- LDHA (lactate dehydrogenase A)
- TNS3 (tensin 3)
- LOC102724023 (glutamine amidotransferase class 1 domain containing 3B)
- MAN1A1 (mannosidase alpha class 1A member 1)
- DSPP (dentin sialophosphoprotein)
- ACTN1 (actinin alpha 1)
- CTNNB1 (catenin beta 1)
- EZR (ezrin)
- KRT18 (keratin 18)
- TOP2A (DNA topoisomerase II alpha)
- BMP5 (bone morphogenetic protein 5)
- LMO7 (LIM domain 7)
- WWOX (WW domain containing oxidoreductase)
- YAP1 (Yes1 associated transcriptional regulator)
- SMURF2 (SMAD specific E3 ubiquitin protein ligase 2)
- ROCK2 (Rho associated coiled-coil containing protein kinase 2)
- AOPEP (aminopeptidase O (putative))
- PCLO (piccolo presynaptic cytomatrix protein)
- SEPTIN9 (septin 9)
- ZBTB38 (zinc finger and BTB domain containing 38)
- PRRC2C (proline rich coiled-coil 2C)
- ITGA2 (integrin subunit alpha 2)
- SPTBN1 (spectrin beta, non-erythrocytic 1)
- FOXP1 (forkhead box P1)
- SLC12A2 (solute carrier family 12 member 2)
- RPS12 (ribosomal protein S12)
- GLI3 (GLI family zinc finger 3)
- B4GALT5 (beta-1,4-galactosyltransferase 5)
- EFNB2 (ephrin B2)
- HSPA8 (heat shock protein family A (Hsp70) member 8)
- IMMP2L (inner mitochondrial membrane peptidase subunit 2)
- SPATA13 (spermatogenesis associated 13)
- TJP1 (tight junction protein 1)
- EGR1 (early growth response 1)
- PUM1 (pumilio RNA binding family member 1)
- ITPRID2 (ITPR interacting domain containing 2)
- SVIL (supervillin)
- ACTR3 (actin related protein 3)
- FUS (FUS DNA/RNA binding protein)
- MT2A (metallothionein 2A)
- TGFBR2 (transforming growth factor beta receptor 2)
- DOCK5 (dedicator of cytokinesis 5)
- SPIDR (scaffold protein involved in DNA repair)
- NONO (non-POU domain containing octamer binding)
- MKI67 (marker of proliferation Ki-67)
- SNTB1 (syntrophin beta 1)
- RACK1 (receptor for activated C kinase 1)
- CENPF (centromere protein F)
- RNF43 (ring finger protein 43)
- MBNL1 (muscleblind like splicing regulator 1)
- RPS3 (ribosomal protein S3)
- ARHGAP42 (Rho GTPase activating protein 42)
- PCM1 (pericentriolar material 1)
- CTDSPL (CTD small phosphatase like)
- CDC42BPA (CDC42 binding protein kinase alpha)
- TIAM1 (TIAM Rac1 associated GEF 1)
- WNK1 (WNK lysine deficient protein kinase 1)
- EHBP1 (EH domain binding protein 1)
- TEAD1 (TEA domain transcription factor 1)
- YWHAG (tyrosine 3-monooxygenase/tryptophan 5-monooxygenase activation protein gamma)
- PDLIM5 (PDZ and LIM domain 5)
- MCC (MCC regulator of Wnt signaling pathway)
- KLF12 (KLF transcription factor 12)
- SYK (spleen associated tyrosine kinase)
- HUWE1 (HECT, UBA and WWE domain containing E3 ubiquitin protein ligase 1)
- NCEH1 (neutral cholesterol ester hydrolase 1)
- BCAS3 (BCAS3 microtubule associated cell migration factor)
- EGFR (epidermal growth factor receptor)
- AGPAT5 (1-acylglycerol-3-phosphate O-acyltransferase 5)
- TSC22D1 (TSC22 domain family member 1)
- VMP1 (vacuole membrane protein 1)
- ARGLU1 (arginine and glutamate rich 1)
- SMAD3 (SMAD family member 3)
- PRELID2 (PRELI domain containing 2)
- CTNND1 (catenin delta 1)
- ENO1 (enolase 1)
- CSNK1A1 (casein kinase 1 alpha 1)
- MAGI3 (membrane associated guanylate kinase, WW and PDZ domain containing 3)
- LRP6 (LDL receptor related protein 6)
- NEBL (nebulette)
- CALM1 (calmodulin 1)
- UCHL3 (ubiquitin C-terminal hydrolase L3)
- ASAP1 (ArfGAP with SH3 domain, ankyrin repeat and PH domain 1)
- OXR1 (oxidation resistance 1)
- CREBBP (CREB binding lysine acetyltransferase)
- PRKDC (protein kinase, DNA-activated, catalytic subunit)
- ANKRD1 (ankyrin repeat domain 1)
- STAT3 (signal transducer and activator of transcription 3)
- SMYD3 (SET and MYND domain containing 3)
- DST (dystonin)
- EXOC6B (exocyst complex component 6B)
- CUL3 (cullin 3)

Decreased expression (100):
ROBO2, AKAP12, CDH13, ANO1, SLC5A3, SDK1, PHLDA1, PTMA, RPS6, HSP90B1, NAV2, ESYT2, KRT8, SKAP1, RPL35A, MRPS6, SLC2A3, SLC2A1, HSPA5, DDX17, PPFIBP1, GOLGA4, CCND1, ANXA2, HMGA1,
P4HA1, PTPRN2, VOPP1, ACTG1, CANX, GLG1, AHNAK, NUFIP2, MAML2, BACE2, P4HB, GBE1, TMSB10, ZBTB20, ITGB4, CDKAL1, POLR2A, HERC4, TPM4, PDGFA, PERP, MYOF, FTH1, TMSB4X, PFN1,
ZMYND8, PDIA3, ETNK1, GNPDA1, AGAP1, CBX5, FLNB, ZCCHC7, ASPH, ARF4, POTEF, PGK1, PKM, FRMD5, LOC112694756, EEF1G, BAZ2A, H1-0, SEC31A, ZFP36L1, KIZ, SETD5, LRPPRC, SLC1A5, KMT2C,
NKTR, PIK3C2A, ITGA6, SPDYA, TIMP2, TNIK, SF3B2, ERO1A, GMDS, EEPD1, GRIN2B, PDE4D, RHOA, HM13, RBM39, EIF2S3, COG5, KDM4C, COPA, RPLP1, VIM, NCOR2, FNDC3B, RBM25, COPB1
